Organism: Homo sapiens
Source: Harmonizome dataset NIBR DRUG-seq U2OS MoA Box Gene Expression Profiles
Set type: drug perturbation
Association: gene-drug perturbation associations by differential expression of gene following drug perturbation
Measurement: gene expression by RNA-seq

Increased expression (6):
- BLVRB (biliverdin reductase B)
- CDC20 (cell division cycle 20)
- RPLP1 (ribosomal protein lateral stalk subunit P1)
- ECI1 (enoyl-CoA delta isomerase 1)
- POLR2F (RNA polymerase II, I and III subunit F)
- RPS27 (ribosomal protein S27)

Decreased expression (1):
- NPR2 (natriuretic peptide receptor 2)

Gene set: AA-69-TD29_0.01uM
Dose=0.01uM, N-[6-methyl-5-[5-morpholin-4-yl-6-(oxan-4-yloxy)pyridin-3-yl]pyridin-3-yl]-3-(trifluoromethyl)benzamide targeting BRAF, RAF1 (Novartis, 90408826)
Link: https://pubchem.ncbi.nlm.nih.gov/compound/90408826
